# 4,4'-Dimethoxybenzil

Organism: Homo sapiens
Source: Harmonizome dataset DeepCoverMOA Drug Mechanisms of Action
Set type: drug perturbation
Association: gene-small molecule associations by differential expression of gene following small molecule perturbation
Measurement: protein expression by mass spectrometry

High expression (99):
- ENO1 (enolase 1)
- ISG20 (interferon stimulated exonuclease gene 20)
- PPP4R4 (protein phosphatase 4 regulatory subunit 4)
- HMCN1 (hemicentin 1)
- CARD10 (caspase recruitment domain family member 10)
- ZNF670 (zinc finger protein 670)
- FZD1 (frizzled class receptor 1)
- ZNF302 (zinc finger protein 302)
- TNFRSF6B (TNF receptor superfamily member 6b)
- CYBA (cytochrome b-245 alpha chain)
- TMEM135 (transmembrane protein 135)
- SYTL2 (synaptotagmin like 2)
- AFG1L (AFG1 like ATPase)
- LPIN2 (lipin 2)
- MEX3A (mex-3 RNA binding family member A)
- RNF220 (ring finger protein 220)
- MPHOSPH9 (M-phase phosphoprotein 9)
- LIMK2 (LIM domain kinase 2)
- CEP104 (centrosomal protein 104)
- CKS2 (CDC28 protein kinase regulatory subunit 2)
- SIMC1 (SUMO interacting motifs containing 1)
- FAM219B (family with sequence similarity 219 member B)
- PLEKHG1 (pleckstrin homology and RhoGEF domain containing G1)
- ZNF35 (zinc finger protein 35)
- MTRF1 (mitochondrial translation release factor 1)
- PTRHD1 (peptidyl-tRNA hydrolase domain containing 1)
- ABHD5 (abhydrolase domain containing 5, lysophosphatidic acid acyltransferase)
- TPM4 (tropomyosin 4)
- ZNF436 (zinc finger protein 436)
- TPM2 (tropomyosin 2)
- AOC1 (amine oxidase copper containing 1)
- GPANK1 (G-patch domain and ankyrin repeats 1)
- IFITM3 (interferon induced transmembrane protein 3)
- SUPT7L (SPT7 like, STAGA complex subunit gamma)
- AKNA (AT-hook transcription factor)
- HYLS1 (HYLS1 centriolar and ciliogenesis associated)
- TBC1D7 (TBC1 domain family member 7)
- FASTKD3 (FASTK mitochondrial RNA regulator 3)
- TPM3 (tropomyosin 3)
- ZNF536 (zinc finger protein 536)
- ARHGEF35 (Rho guanine nucleotide exchange factor 35)
- TAPBP (TAP binding protein)
- UBE2G1 (ubiquitin conjugating enzyme E2 G1)
- AP5S1 (adaptor related protein complex 5 subunit sigma 1)
- EVA1C (eva-1 homolog C)
- H2AC21 (H2A clustered histone 21)
- HAPLN3 (hyaluronan and proteoglycan link protein 3)
- ERH (ERH mRNA splicing and mitosis factor)
- CACHD1 (cache domain containing 1)
- NOTCH3 (notch receptor 3)
- UQCRH (ubiquinol-cytochrome c reductase hinge protein)
- ZNF814 (zinc finger protein 814)
- MADD (MAP kinase activating death domain)
- RBL2 (RB transcriptional corepressor like 2)
- PPP2R2B (protein phosphatase 2 regulatory subunit Bbeta)
- LYST (lysosomal trafficking regulator)
- PACRGL (parkin coregulated like)
- MT1F (metallothionein 1F)
- STMN3 (stathmin 3)
- TCF7 (transcription factor 7)
- TMPO (thymopoietin)
- ZNF264 (zinc finger protein 264)
- CLUH (CLUH binding protein of NUMT mRNA)
- NSDHL (NAD(P) dependent 3-beta-hydroxysteroid dehydrogenase NSDHL)
- TIMM10B (translocase of inner mitochondrial membrane 10B)
- FCF1 (FCF1 rRNA-processing protein)
- RETREG2 (reticulophagy regulator family member 2)
- ELOF1 (elongation factor 1)
- ATG3 (autophagy related 3)
- CLDN3 (claudin 3)
- TSPAN5 (tetraspanin 5)
- SIKE1 (suppressor of IKBKE 1)
- PCSK9 (proprotein convertase subtilisin/kexin type 9)
- SNTB1 (syntrophin beta 1)
- LETMD1 (LETM1 domain containing 1)
- DUSP6 (dual specificity phosphatase 6)
- PAQR7 (progestin and adipoQ receptor family member 7)
- ACE (angiotensin I converting enzyme)
- NOP10 (NOP10 ribonucleoprotein)
- NUTF2 (nuclear transport factor 2)
- TSN (translin)
- CABLES1 (Cdk5 and Abl enzyme substrate 1)
- HAUS7 (HAUS augmin like complex subunit 7)
- EED (embryonic ectoderm development)
- ANKRD27 (ankyrin repeat domain 27)
- CORO2A (coronin 2A)
- BLOC1S5 (biogenesis of lysosomal organelles complex 1 subunit 5)
- ZNF14 (zinc finger protein 14)
- GTF2A1 (general transcription factor IIA subunit 1)
- HMGB2 (high mobility group box 2)
- DAP (death associated protein)
- MT1L (metallothionein 1L (pseudogene))
- GNG5 (G protein subunit gamma 5)
- CCDC85B (coiled-coil domain containing 85B)
- MSL2 (MSL complex subunit 2)
- PLEKHM1 (pleckstrin homology and RUN domain containing M1)
- ANP32A (acidic nuclear phosphoprotein 32 family member A)
- ABCC10 (ATP binding cassette subfamily C member 10)
- ANAPC11 (anaphase promoting complex subunit 11)

Low expression (100):
SBSN, PRAME, SH3YL1, TTLL4, PIP, VGF, SETD9, MYH1, INPP5J, F10, HELQ, SRD5A3, HERC3, GPRC5B, CYTH1, FASTK, HECW1, FAM110C, CRELD2, TTLL7, ZFYVE28, PMFBP1, DCBLD1, CLEC16A, COX10,
MPZL2, RCOR1, WDFY3, OGDHL, USP43, RNF135, ERO1B, AZGP1, KLHDC2, ANKRD13C, JRKL, PLD1, TROAP, ZNF286B, SGCB, DNAJC5, LIPH, SPEG, BDH2, PDZD11, NDST1, TMEM41B, TAB3, CENPI, BRMS1L,
SHFL, FAM133A, CCAR2, MTMR9, SERPING1, CHKB, PDE4A, UHMK1, CDK10, DISP1, GAREM1, ST6GALNAC4, RNPEPL1, FAM86B2, DLG1, PKHD1L1, FZR1, TYSND1, REX1BD, ICAM5, ZSCAN31, TEPSIN, TMEM101, DOP1A, ZNRF2,
UTP14C, TIGD2, ZNF839, ABHD6, TNFRSF12A, YPEL5, TAF1A, COL6A3, FRY, PRR3, KLHL8, ZNF2, CD82, PLEK, TMEM39A, MTSS2, TP53, WASH4P, SLC23A2, TSC22D2, LRRC58, FOXD2, TMEM98, PLCB4, SMAD3

Link: https://pubchem.ncbi.nlm.nih.gov/compound/71043
